Gene list: Methyleugenol
Species: Homo sapiens
Database: Enrichr library LINCS L1000 Chem Pert Consensus Sigs
Set type: genes differentially expressed after treatment with a drug or compound
Resource: https://maayanlab.cloud/sigcom-lincs/#/Download

Up-regulated or higher (247):
CPB1, HNMT, EFHD1, LRRC15, SCUBE2, ZFP36L1, SAT1, B4GALT1, CHMP4A, MMP7, MX2, DNAJA3, CLDN3, ASRGL1, IL33, SDS, AFG2B, APOBEC3A, SAMSN1, ESR1, OLFM4, RGS4, INTS6, GPATCH8, ASPN,
TGM2, MMP11, HBD, GRK3, LILRA2, PCP4, RPS4Y1, SLC46A3, HTR2B, SNX11, CHD7, HSD17B11, MNT, AUTS2, PLEKHB1, PLEKHM1, HSPA1A, KHSRP, SEMA4C, ARHGEF18, SCGB2A1, COL10A1, SCGB1D2, BCHE, PIK3R1,
CACNA1D, AKR1D1, CASP2, GUSB, INSIG1, HERC5, MLXIP, SPEN, CCNF, SHB, HNRNPL, PAK1, SREBF1, STK26, CD200, MMP10, RUBCNL, HERC6, MIS18BP1, RIPOR2, TIMP3, MAP4K4, MX1, TLR4, PPP2R5E,
CNNM3, GPNMB, COL3A1, BST2, INSR, SEMA4D, IRS2, MYH10, LUM, THBS2, LGALS3BP, IARS2, AZGP1, CD1D, NPY1R, SLC22A1, RSAD2, CRK, PRAME, NUFIP1, IFI44L, ADGRF5, IL1RAP, YTHDF1, EGR2,
AAMDC, MAPK13, LDLRAD4, CEMIP, HMGB1, PROM1, NR2F1, MUC1, MFAP5, WT1, ITGA8, S100A8, PLAT, ALDH1A3, HEPH, SPOCK1, S100A9, S100A12, CXCL1, RBL2, IL13RA2, FBXO11, IFIT3, ADM, HBB,
CHST15, CYP1B1, CXCL3, PIK3CG, A2M, PSTPIP2, HMG20B, SMARCA4, TENT5A, CDK5RAP3, BGN, CBX1, DACH1, PCDH9, PRG2, PDIA3, FBP1, MCOLN1, CYFIP2, AEBP1, PPM1H, PRSS21, SELENOP, MTA1, SORBS1,
CFB, LONP1, ITGA4, TFPI2, DIPK1A, TREM1, CRISPLD2, RRBP1, ABHD11, LIMCH1, RCAN1, DDX41, IPO13, IFIT1, TMEM158, SSBP2, AHCY, SORT1, COMP, PTBP1, PLAAT3, VLDLR, GLDC, KRT19, SLC39A14,
OSBPL10, C5AR1, DNAJC12, CXADR, BRD4, XAF1, CDKN2A, CFI, PMP22, MSL1, DBN1, EIF1AY, PPA1, RUBCN, IFI6, IFITM1, PFKFB3, PDE8B, GNAS, PDGFC, ALDH1A2, APBB2, ECM1, CHN2, ABCC5,
SULT1A1, UBE2C, PEX11A, SLC1A1, AQP9, DDAH1, CEACAM5, ISG15, COL11A1, PPL, GAB2, SORD, P4HTM, STK38, IKZF1, CLIC5, SULF1, FGG, POSTN, AVL9, CTSG, VCAN, MARCKSL1, DCN, MYB,
ZEB2, LEF1, PTGIS, LSM5, ALG8, FARP1, DDX3Y, HSD17B6, SPOP, SEC61G, RAMP1, ANXA3, ENPP4, MRPS16, SPARC, EPCAM, GDPD5, KAZN, KDM5D, VPREB3, PDE4A, FUS

Down-regulated or lower (244):
CHI3L1 NELL1 OXA1L ICAM2 SERPINB6 PRKD3 CST1 NDUFB5 GATM SIK1 SYNM BIRC3 MAGEA6 SULT1C2 MDFIC TPBG PLAGL1 SF3B5 TRAM1 GSDME BDNF RRS1 WDTC1 S100A2 KLHL21
FIS1 UGCG CETN2 S100P AKR1B10 PDE4B KRT5 PBK EDN3 TRIM29 RAB29 HOXC6 CYP1A1 ID1 APOBEC3B CXCL8 KLF6 SST GPER1 SGCE AKR1C1 IRF6 G0S2 SLC38A6 DEFB4A
PITX1 LY6D FABP4 NUPR1 MDK CD59 LY75 AREG MGP DHDDS HIGD1A IMPA1 FOXC1 CHRDL1 DCUN1D4 COXFA4L2 CHN1 HLA-DQB1 SERPINB7 ITM2A MCL1 TP63 CD40 CAPG PKP1
STK17A PIR PTPRCAP MYBPC1 SRGN GULP1 AP2B1 LTB IFT25 ITGA6 EIF5 SPA17 KRT2 CCNH KRT1 PI3 WASHC4 ECI2 CXCL13 ALDH3A1 FCGBP DRC9 SPIB ANK2 AKR1C2
TSPAN1 FAM114A1 LGALS1 SERPINE2 SKAP2 YPEL5 RDX PKIA ASPH LGALS2 SPINK5 F2RL1 CLU BPGM RPRD1A ALDH2 E2F2 ZC2HC1A SPATS2L SEMA6A GLIPR1 TNFAIP3 ATF3 VAMP1 DAD1
SERPINB3 DLK1 UPK1B TUBB2A RRAS DOK5 SLURP1 OFD1 STAR IKBKE PYCARD MAGEA3 CST3 SERPINE1 SPRR2B PTPRN2 BCAS1 SLC35G2 IGFBP4 VAMP8 SLC38A1 CYFIP1 FGFBP1 ADRB2 IFNGR1
AKAP12 CST4 CD34 MNAT1 MT1M GPX2 KDELR3 MT1X DUSP5 SCNN1B CCDC91 FGFR3 SPRR1A PON2 BAD MUC5B ATRX USO1 CALML5 SC5D MTX2 IDE ASXL2 DSG3 BAALC
CSTA GPC3 DSG1 AHNAK WFDC2 TMEM41B MIA RHCG ETNK1 INA LMO4 SNAP25 PDCD10 GOLT1B HLA-DOB DSE RAD51AP1 TTN FCER1A EFHC1 CHI3L2 GTPBP8 COMMD10 AK1 FSCN1
COMMD8 MLF1 LYPD3 CYBA KYNU CYCS RBP4 SPRR3 DKK1 ABCG2 LIMD1 RPS5 HOPX KRT81 FXYD2 RAB9A ITM2C CTTN SPRR1B TASP1 ID3 MMP9 HMGCS1 GATA3 ZNF226
NR4A1 FAM107A GPX1 TCN1 C2CD2 KRT14 CD27 GGH CTSC HLA-DMB CHGB SERPINB5 PPARG SERPINB4 ARL3 IGF2BP3 HSPA8 NTRK2 THBD
